# LJP006 MDAMB231 24H-nintedanib-10

Organism: Homo sapiens
Source: Enrichr library LINCS L1000 Chem Pert
Set type: genes differentially expressed after treatment with a drug or compound
Resource: https://clue.io/

Up-regulated or higher (65):
- INSIG1 (insulin induced gene 1)
- GULP1 (GULP PTB domain containing engulfment adaptor 1)
- CD24 (CD24 molecule)
- FADS1 (fatty acid desaturase 1)
- ZBED2 (zinc finger BED-type containing 2)
- CYP51A1 (cytochrome P450 family 51 subfamily A member 1)
- CXCL13 (C-X-C motif chemokine ligand 13)
- CD55 (CD55 molecule (Cromer blood group))
- MME (membrane metalloendopeptidase)
- DHRS2 (dehydrogenase/reductase 2)
- TOX3 (TOX high mobility group box family member 3)
- KLK10 (kallikrein related peptidase 10)
- FADS2 (fatty acid desaturase 2)
- ME1 (malic enzyme 1)
- IDH1 (isocitrate dehydrogenase (NADP(+)) 1)
- FGA (fibrinogen alpha chain)
- CXADR (CXADR cell adhesion molecule)
- FLRT3 (fibronectin leucine rich transmembrane protein 3)
- OPN3 (opsin 3)
- TMSB15A (thymosin beta 15A)
- ACAT2 (acetyl-CoA acetyltransferase 2)
- FGG (fibrinogen gamma chain)
- SFRP1 (secreted frizzled related protein 1)
- NXN (nucleoredoxin)
- SLPI (secretory leukocyte peptidase inhibitor)
- PLA2G4A (phospholipase A2 group IVA)
- FDFT1 (farnesyl-diphosphate farnesyltransferase 1)
- LSS (lanosterol synthase)
- LPIN1 (lipin 1)
- LPAR6 (lysophosphatidic acid receptor 6)
- DHCR7 (7-dehydrocholesterol reductase)
- IDI1 (isopentenyl-diphosphate delta isomerase 1)
- RPS6KA2 (ribosomal protein S6 kinase A2)
- ALDOC (aldolase, fructose-bisphosphate C)
- AHNAK2 (AHNAK nucleoprotein 2)
- LMO3 (LIM domain only 3)
- PLS3 (plastin 3)
- LDLR (low density lipoprotein receptor)
- RARRES2 (retinoic acid receptor responder 2)
- TM7SF2 (transmembrane 7 superfamily member 2)
- HMGCR (3-hydroxy-3-methylglutaryl-CoA reductase)
- NIPSNAP1 (nipsnap homolog 1)
- MLPH (melanophilin)
- HMGCS1 (3-hydroxy-3-methylglutaryl-CoA synthase 1)
- VNN1 (vanin 1)
- FDPS (farnesyl diphosphate synthase)
- FTH1 (ferritin heavy chain 1)
- PROS1 (protein S)
- ALDH3A2 (aldehyde dehydrogenase 3 family member A2)
- CHI3L1 (chitinase 3 like 1)
- CYB5A (cytochrome b5 type A)
- ALB (albumin)
- DHCR24 (24-dehydrocholesterol reductase)
- EFEMP1 (EGF-like fibulin extracellular matrix protein 1)
- ALCAM (activated leukocyte cell adhesion molecule)
- MAFF (MAF bZIP transcription factor F)
- NSG1 (neuronal vesicle trafficking associated 1)
- FSD1 (fibronectin type III and SPRY domain containing 1)
- ZNF91 (zinc finger protein 91)
- ASS1 (argininosuccinate synthase 1)
- LAMP2 (lysosome associated membrane protein 2)
- SQSTM1 (sequestosome 1)
- MSMO1 (methylsterol monooxygenase 1)
- SQLE (squalene epoxidase)
- SC5D (sterol-C5-desaturase)

Down-regulated or lower (25):
- ASPN (asporin)
- CYBA (cytochrome b-245 alpha chain)
- DDB2 (damage specific DNA binding protein 2)
- EIF5A (eukaryotic translation initiation factor 5A)
- EZH2 (enhancer of zeste 2 polycomb repressive complex 2 subunit)
- HOXA5 (homeobox A5)
- MAP4K4 (mitogen-activated protein kinase kinase kinase kinase 4)
- MAP7 (microtubule associated protein 7)
- MCM7 (minichromosome maintenance complex component 7)
- MYB (MYB proto-oncogene, transcription factor)
- MYCBP (MYC binding protein)
- OLFML2B (olfactomedin like 2B)
- PDAP1 (PDGFA associated protein 1)
- PLK1 (polo like kinase 1)
- PURA (purine rich element binding protein A)
- SERPINE1 (serpin family E member 1)
- SMAGP (small cell adhesion glycoprotein)
- SOX9 (SRY-box transcription factor 9)
- SPATS2L (spermatogenesis associated serine rich 2 like)
- SPP1 (secreted phosphoprotein 1)
- SPTBN1 (spectrin beta, non-erythrocytic 1)
- STEAP3 (STEAP3 metalloreductase)
- TCF4 (transcription factor 4)
- TMPO (thymopoietin)
- YWHAE (tyrosine 3-monooxygenase/tryptophan 5-monooxygenase activation protein epsilon)
